adiphenine-1831
Homo sapiens, Harmonizome dataset CMAP Signatures of Differentially Expressed Genes for Small Molecules

Set type: small molecule perturbation
Association: gene-small molecule associations by differential expression of gene following small molecule perturbation
Measurement: gene expression by microarray

Increased expression (99):
- ACVR1 (activin A receptor type 1)
- ACYP1 (acylphosphatase 1)
- AP1S1 (adaptor related protein complex 1 subunit sigma 1)
- ARFIP1 (ARF interacting protein 1)
- ARHGAP12 (Rho GTPase activating protein 12)
- ATAD2B (ATPase family AAA domain containing 2B)
- B3GNT4 (UDP-GlcNAc:betaGal beta-1,3-N-acetylglucosaminyltransferase 4)
- B4GALT1 (beta-1,4-galactosyltransferase 1)
- BABAM2 (BRISC and BRCA1 A complex member 2)
- BAX (BCL2 associated X, apoptosis regulator)
- BCL6 (BCL6 transcription repressor)
- BTD (biotinidase)
- CDC73 (cell division cycle 73)
- CEP104 (centrosomal protein 104)
- CEP290 (centrosomal protein 290)
- CITED2 (Cbp/p300 interacting transactivator with ED-rich tail 2)
- CLTCL1 (clathrin heavy chain like 1)
- COG5 (component of oligomeric golgi complex 5)
- CSTF2T (cleavage stimulation factor subunit 2 tau variant)
- CTSZ (cathepsin Z)
- DLGAP4 (DLG associated protein 4)
- DNAAF2 (dynein axonemal assembly factor 2)
- DNAJC28 (DnaJ heat shock protein family (Hsp40) member C28)
- DTX2 (deltex E3 ubiquitin ligase 2)
- EGR1 (early growth response 1)
- EML2 (EMAP like 2)
- EMSY (EMSY transcriptional repressor, BRCA2 interacting)
- EVI5 (ecotropic viral integration site 5)
- EYA4 (EYA transcriptional coactivator and phosphatase 4)
- FDX1 (ferredoxin 1)
- FZD1 (frizzled class receptor 1)
- GATA3 (GATA binding protein 3)
- GHR (growth hormone receptor)
- GLRX (glutaredoxin)
- GLYR1 (glyoxylate reductase 1 homolog)
- GPR19 (G protein-coupled receptor 19)
- GRK5 (G protein-coupled receptor kinase 5)
- GUSBP3 (GUSB pseudogene 3)
- H1-0 (H1.0 linker histone)
- HIRA (histone cell cycle regulator)
- IL33 (interleukin 33)
- ING4 (inhibitor of growth family member 4)
- ITPR2 (inositol 1,4,5-trisphosphate receptor type 2)
- IVNS1ABP (influenza virus NS1A binding protein)
- KCTD7 (potassium channel tetramerization domain containing 7)
- KHSRP (KH-type splicing regulatory protein)
- KIAA0930 (KIAA0930)
- KIDINS220 (kinase D interacting substrate 220)
- KMT5A (lysine methyltransferase 5A)
- LARP4B (La ribonucleoprotein 4B)
- LMNB1 (lamin B1)
- LOC644450
- LRRC37A3 (leucine rich repeat containing 37 member A3)
- MAPKAPK5-AS1 (MAPKAPK5 antisense RNA 1)
- MATN3 (matrilin 3)
- MAX (MYC associated transcriptional regulator X)
- MCM9 (minichromosome maintenance 9 homologous recombination repair factor)
- MED23 (mediator complex subunit 23)
- MED6 (mediator complex subunit 6)
- MEX3D (mex-3 RNA binding family member D)
- MINDY1 (MINDY lysine 48 deubiquitinase 1)
- NDEL1 (nudE neurodevelopment protein 1 like 1)
- NF1 (neurofibromin 1)
- PCDH1 (protocadherin 1)
- PDIA4 (protein disulfide isomerase family A member 4)
- PDSS2 (decaprenyl diphosphate synthase subunit 2)
- PEX26 (peroxisomal biogenesis factor 26)
- PIP5K1A (phosphatidylinositol-4-phosphate 5-kinase type 1 alpha)
- PPP3R1 (protein phosphatase 3 regulatory subunit B, alpha)
- QKI (QKI, KH domain containing RNA binding)
- RAB3A (RAB3A, member RAS oncogene family)
- RALGAPA1 (Ral GTPase activating protein catalytic subunit alpha 1)
- RARS1 (arginyl-tRNA synthetase 1)
- RB1CC1 (RB1 inducible coiled-coil 1)
- REV1 (REV1 DNA directed polymerase)
- RNASE4 (ribonuclease A family member 4)
- RPL23AP32 (ribosomal protein L23a pseudogene 32)
- RUNX1 (RUNX family transcription factor 1)
- SLC30A1 (solute carrier family 30 member 1)
- SLC39A7 (solute carrier family 39 member 7)
- SLC68A1 (solute carrier family 68 member 1)
- SLC7A11 (solute carrier family 7 member 11)
- SMARCA1 (SNF2 related chromatin remodeling ATPase 1)
- SNX24 (sorting nexin 24)
- SRRM2 (serine/arginine repetitive matrix 2)
- SSX2IP (SSX family member 2 interacting protein)
- SULT1A2 (sulfotransferase family 1A member 2)
- TAF15 (TATA-box binding protein associated factor 15)
- TTC38 (tetratricopeptide repeat domain 38)
- TUBA3C (tubulin alpha 3c)
- VAMP4 (vesicle associated membrane protein 4)
- VPS13A (vacuolar protein sorting 13 homolog A)
- VPS37C (VPS37C subunit of ESCRT-I)
- ZCCHC2 (zinc finger CCHC-type containing 2)
- ZCCHC8 (zinc finger CCHC-type containing 8)
- ZFYVE9 (zinc finger FYVE-type containing 9)
- ZNF329 (zinc finger protein 329)
- ZNF358 (zinc finger protein 358)
- ZNF551 (zinc finger protein 551)

Decreased expression (96):
- ACADS (acyl-CoA dehydrogenase short chain)
- ACVR2B (activin A receptor type 2B)
- ADAM15 (ADAM metallopeptidase domain 15)
- AP4M1 (adaptor related protein complex 4 subunit mu 1)
- ARFRP1 (ARF related protein 1)
- ASTE1 (asteroid structure-specific endonuclease 1)
- ATP8B2 (ATPase phospholipid transporting 8B2)
- BMP15 (bone morphogenetic protein 15)
- BRIP1 (BRCA1 interacting DNA helicase 1)
- CAPN15 (calpain 15)
- CD70 (CD70 molecule)
- CGREF1 (cell growth regulator with EF-hand domain 1)
- COG7 (component of oligomeric golgi complex 7)
- CYP1A1 (cytochrome P450 family 1 subfamily A member 1)
- CYP27A1 (cytochrome P450 family 27 subfamily A member 1)
- DHRS9 (dehydrogenase/reductase 9)
- EFNA3 (ephrin A3)
- ELP3 (elongator acetyltransferase complex subunit 3)
- ERCC2 (ERCC excision repair 2, TFIIH core complex helicase subunit)
- FAAP100 (FA core complex associated protein 100)
- FGD1 (FYVE, RhoGEF and PH domain containing 1)
- FKBP10 (FKBP prolyl isomerase 10)
- GALK1 (galactokinase 1)
- GFPT2 (glutamine--fructose-6-phosphate transaminase 2)
- GPR176 (G protein-coupled receptor 176)
- GPX2 (glutathione peroxidase 2)
- GRAMD1C (GRAM domain containing 1C)
- H2AC14 (H2A clustered histone 14)
- H2BC10 (H2B clustered histone 10)
- H3C2 (H3 clustered histone 2)
- HDAC7 (histone deacetylase 7)
- HYMAI (hydatidiform mole associated and imprinted)
- IFI27 (interferon alpha inducible protein 27)
- IFI6 (interferon alpha inducible protein 6)
- IFT22 (intraflagellar transport 22)
- IL1RAPL2 (interleukin 1 receptor accessory protein like 2)
- INPP5K (inositol polyphosphate-5-phosphatase K)
- INPPL1 (inositol polyphosphate phosphatase like 1)
- IRF2BP1 (interferon regulatory factor 2 binding protein 1)
- ISYNA1 (inositol-3-phosphate synthase 1)
- KCNMB4 (potassium calcium-activated channel subfamily M regulatory beta subunit 4)
- KCTD20 (potassium channel tetramerization domain containing 20)
- KDM5C (lysine demethylase 5C)
- KIRREL1 (kirre like nephrin family adhesion molecule 1)
- KRT81 (keratin 81)
- LIAS (lipoic acid synthetase)
- LYL1 (LYL1 basic helix-loop-helix family member)
- MAP3K20 (mitogen-activated protein kinase kinase kinase 20)
- MFGE8 (milk fat globule EGF and factor V/VIII domain containing)
- MOB3B (MOB kinase activator 3B)
- MX1 (MX dynamin like GTPase 1)
- NRTN (neurturin)
- NT5M (5',3'-nucleotidase, mitochondrial)
- ODF2 (outer dense fiber of sperm tails 2)
- OPA3 (outer mitochondrial membrane lipid metabolism regulator OPA3)
- OR7E47P (olfactory receptor family 7 subfamily E member 47 pseudogene)
- ORAI3 (ORAI calcium release-activated calcium modulator 3)
- OSMR (oncostatin M receptor)
- PDGFRL (platelet derived growth factor receptor like)
- PHKG2 (phosphorylase kinase catalytic subunit gamma 2)
- PILRB (paired immunoglobin like type 2 receptor beta)
- PMCH (pro-melanin concentrating hormone)
- PPP2R2D (protein phosphatase 2 regulatory subunit Bdelta)
- PRMT1 (protein arginine methyltransferase 1)
- PSMC3 (proteasome 26S subunit, ATPase 3)
- PTCD2 (pentatricopeptide repeat domain 2)
- RIN1 (Ras and Rab interactor 1)
- RMND1 (required for meiotic nuclear division 1 homolog)
- RPL8 (ribosomal protein L8)
- S100A3 (S100 calcium binding protein A3)
- SIRT2 (sirtuin 2)
- SLC25A40 (solute carrier family 25 member 40)
- SLC41A3 (solute carrier family 41 member 3)
- SLC4A8 (solute carrier family 4 member 8)
- SMA4
- SND1-IT1 (SND1 intronic transcript 1)
- SOX12 (SRY-box transcription factor 12)
- STAG3 (STAG3 cohesin complex component)
- TBKBP1 (TBK1 binding protein 1)
- TCTN2 (tectonic family member 2)
- TMA7 (translation machinery associated 7 homolog)
- TMEM260 (transmembrane protein 260)
- TRAPPC14 (trafficking protein particle complex subunit 14)
- TRNAU1AP (tRNA selenocysteine 1 associated protein 1)
- TRPM4 (transient receptor potential cation channel subfamily M member 4)
- TSC22D4 (TSC22 domain family member 4)
- TUBA1C (tubulin alpha 1c)
- UNC119 (unc-119 lipid binding chaperone)
- USP19 (ubiquitin specific peptidase 19)
- WNT5B (Wnt family member 5B)
- XAB2 (XPA binding protein 2)
- ZBTB22 (zinc finger and BTB domain containing 22)
- ZMAT5 (zinc finger matrin-type 5)
- ZNF415 (zinc finger protein 415)
- ZNF669 (zinc finger protein 669)
- ZSCAN16 (zinc finger and SCAN domain containing 16)
